Set: GSE140607 0 V 6 PIOGLITAZONE MOUSE
Species: Mus musculus
Database: Enrichr library RummaGEO DrugPerturbations 2025
Study: GSE140607
Set type: genes differentially expressed after treatment with a drug or compound
Resource: https://rummageo.com/

Up-regulated or higher (653):
Aadac Aass Abca1 Abca9 Abcb11 Abcb7 Abcc4 Abcg2 Abi3bp Acad9 Acadsb Acap2 Acsl4 Acsl5 Acss2 Actr2 Actr3 Adam10 Adam23 Add3 Adgre1 Adgrg6 Adgrl4 Afap1l1 Aff4
Agbl3 Agmo Agps Ahnak Akap11 Akr1b1 Alg10 Alg6 Alkbh8 Ankle2 Ankrd13c Ankrd33b Antxr2 Ap4e1 Apob Apoo Appbp2 Appl1 Arap2 Arb2a Arfgef1 Arhgap18 Arl5b Armc1 Arpin
Asah1 Asb3 Asdurf Atad1 Atg4a Atg5 Atl3 Atp11b Atp11c Atp13a3 Atp5f1e Atp5mj Atp6v1a Atp7b Atp8a1 Atp8b1 Atxn3 Avl9 Azin1 Bcap29 Bet1 Bivm Blvra Bmp2 Bmp5
Bmpr2 Braf Brox Brwd3 Bzw1 C1s1 Cacul1 Calb1 Calcrl Camk1d Capza1 Capza2 Casp3 Cast Cbl Ccdc184 Ccdc186 Ccnc Ccser2 Cct4 Cd55 Cdc27 Cdc37l1 Cdc42 Cdc73
Cdk7 Cdkl2 Cdkn2aip Cemip2 Cenpl Cenpq Cep15 Cetn2 Cfh Chm Chml Ciao2a Clcc1 Cltc Cmtm6 Cnot6 Cnot6l Col14a1 Colec10 Copg2 Cox11 Cpap Cpne3 Cps1 Cr1l
Crbn Crk Crnkl1 Cse1l Csgalnact2 Csnk1a1 Ctbs Ctdspl2 Ctnna1 Ctnnal1 Cul5 Cybb Cyld Cyp20a1 Cyp7a1 Dbt Dcp2 Ddr2 Ddx3x Ddx5 Ddx6 Dennd4c Dennd5b Dhx15 Dmxl1
Dnajb14 Dnajc13 Dpp8 Dse Dspp Dstyk Echs1 Ecpas Edem1 Ednrb Eeig2 Eif2a Ell2 Elmod2 Emc2 Eps15 Erbin Ercc6l2 Erg28 Eri1 Esco1 Esyt2 Ets1 F8 Fam171b
Fam199x Fam204a Fam76b Fam91a1 Far1 Fastkd2 Fat4 Fbn1 Fdps Fem1c Ferry3 Fgd4 Fgfr2 Fmr1 Fnip1 Foxn2 Frk Fundc2 G2e3 G3bp2 Gabpa Galnt7 Gatm Gcc2 Ggh
Ggps1 Ggta1 Gmfb Gnai3 Gng10 Gng12 Gnpnat1 Gpalpp1 Gpr155 Gramd1c Gtf2a2 Gtf2e2 Gtf3c3 Guf1 H3-3A Haus2 Hbs1l Heatr3 Hecw2 Heph Herc4 Herc6 Hexb Hif1a Higd1a
Hint3 Hltf Hnmt Hnrnph2 Hnrnpk Hnrnpll Homer1 Hook3 Hpse Hsd17b7 Hycc2 Ice2 Idi1 Ifih1 Igf1 Igip Il13ra1 Inpp5f Rif1 Insr Ints12 Ireb2 Itch Itga1 Itga8
Itgav Itgb1 Itpripl2 Itsn2 Iws1 Iyd Jak1 Jak2 Kat2b Kbtbd2 Kdm5a Kdm7a Kdr Klhl24 Klhl28 Klhl4 Kpna1 L2hgdh Larp4 Lgals8 Lgr4 Lifr Lims1 Lin7c Lin9
Lmbrd1 Lnpep Lnpk Lpp Lrrc57 Lrrc8c Lrrcc1 Lrrk2 Lsm8 Ltap1 Ltn1 Lypla1 Man1a Man1a2 Man2a1 Manea Map2k1 Map3k2 Gck Map4k5 Marchf7 Matr3 Mctp2 Mdm4 Med7
Hgf Mettl9 Mfn1 Mga Mib1 Mier1 Mindy2 Mindy3 Atr Mmut Mob1a Mob1b Morf4l1 Mospd2 Mpdz Mplkip Mpv17l Mrc1 Mre11a Mrpl11 Mrpl3 Mrpl47 Mrps18c Msantd4 Msh2
Msmo1 Msr1 Mterf2 Mterf3 Mtif2 Mtm1 Mtmr1 Mtpap Mtpn Mycbp2 Myo1b Mysm1 Mzt1 Nbeal1 Ncoa4 Ndfip1 Ndufb5 Ndufb6 Ndufs1 Neb Nedd1 Nipa2 Nit2 Nmd3 Nol11
Nol7 Nostrin Npat Npffr1 Nr2c1 Nrp1 Nt5dc1 Ntn4 Nucks1 Nudcd2 Nudt7 Nup160 Nup205 Odf2l Opa1 Otud4 Oxr1 Pafah1b1 Paip2b Pals1 Pank3 Parg Parp14 Pcgf5 Pcmt1
Pcmtd1 Pcmtd2 Pdcd10 Pde3b Pds5b Pdzd8 Phactr2 Phkb Pi4k2b Pigg Pik3c2a Pik3c3 Pikfyve Pkn1 Pkn2 Pla2g7 Plpp1 Pls3 Plxnc1 Pno1 Pnpla8 Pnpt1 Polr3f Ppfibp1 Ppp1r15b
Ppp1r2 Ppp3cb Ppp3r1 Ppp4r3a Prex2 Pkd2 Prkdc Pros1 Prpf40a Psd3 Psma1 Psmc6 Psme2 Psme4 Ptbp3 Ptpn4 Ptprb Pum2 Purb Pus10 Pxdn Rab11fip2 Rab31 Rab8b Rabep1
Rabgap1 Rabgap1l Ralgapa1 Ranbp2 Rapgef5 Rapgef6 Rarres2 Rasa1 Rasal2 Rasgrp3 Rbis Rbm41 Rbm45 Rc3h1 Rc3h2 Rcn2 Rdh11 Relch Reln Reps2 Rev3l Rfx3 Rhot1 Rlig1 Rlim
Rmdn1 Rnf11 Rnf13 Rnf14 Rnf141 Rnf213 Rnft1 Rpap3 Rps25 Rsl1d1 Sacm1l Samd9l Samtor Sanbr Sar1a Scai Scamp1 Scaper Scfd1 Sclt1 Scrn3 Sdhaf4 Sema3d Senp6 Sepsecs
Septin2 Serp1 Shprh Sirt1 Slc10a5 Rfc1 Slc22a3 Slc25a13 Slc25a15 Gda Slc25a17 Slc30a1 Slc35f5 Slc38a4 Slc4a7 Rft1 Slc71a2 Slc72a1 Slc7a2 SLCO1B3 Slf2 Slk Slmap Smad2 Smarcad1
Smim13 Smurf2 Snw1 Snx13 Snx14 Snx5 Sp1 Spag9 Spast Spata22 Spata6 Spopl Spred1 Sptbn1 Sqle Sqor Srbd1 Stab2 Stard4 Stard7 Stk17b Styx Sub1 Sucla2 Suz12
Svip Taf1b Taok1 Tasor Tasor2 Tax1bp1 Tbata Tbc1d32 Tbc1d8b Tcea1 Tceanc Tdrd3 Tek Tfpi Tfpi2 Tgfbr2 Tlr4 Tlr7 Tm9sf2 Tmed7 Tmed8 Tmeff2 Tmem135 Tmem167 Tmem167b
Tmem170b Tmem183a Tmem47 Tmem59 Tmem62 Tmpo Tmx3 Tnfsf10 Tnks Tnks2 Tnpo1 Top2b Tor1aip2 Tpp2 Trappc11 Trappc13 Trappc2 Triap1 Trim23 Trip12 Trip4 Triqk Trmt6 Trpm7 Tspan12
Tspan2 Tspyl4 Ttc14 Ttc32 Ttc39b Tusc3 U2surp Ube2b Ube2g1 Ube3a Ube3c Ube4a Ubr1 Ubr3 Ubr7 Ubxn2a Ubxn7 Uevld Ugp2 Uhmk1 Upp2 Uri1 Usp1 Usp32 Usp34
Usp9x Vamp3 Vamp4 Vcpip1 Virma Vps13b Vps13c Vps35 Vps37a Vps4b Vps50 Vps54 Vrk2 WASHC2C Washc4 Wdfy1 Wdr11 Wrn Xiap Xkr9 Xpo1 Xpo4 Xpr1 Xrcc5 Xrn1
Xrn2 Yes1 Yipf4 Yme1l1 Ythdc2 Ythdf3 Zbtb33 Zbtb6 Zdhhc21 Zfand4 Zfand5 Zfc3h1 Zfp280c Zfp281 Zfp367 Zfp445 Zfp518a Zfp62 Zfp638 Zfp800 Zfx Zmym2 ZNF317 ZNF397 ZNF597
Znrf2 Zranb2 Zyg11b

Down-regulated or lower (1099):
2510039O18Rik, Aaas, Aatk, Abcb9, Abcc3, Abhd14a, Abhd6, Ablim3, Acaa1a, Acot7, Acot8, Acrbp, Actb, Actn2, Adamtsl4, Adgrg2, ADH1C, Adissp, Adora1, Adrm1, Agap3, Ager, Agpat1, Agpat2, Agt,
Ahdc1, Aifm2, Aifm3, Aimp2, Akap8l, Akt1s1, Alad, Aldoa, Alg10, Alg12, Alg3, Alkbh6, Als2cl, Amigo1, Amt, Anapc11, Ank1, Ankle1, Ankmy2, Ankrd13b, Ankrd34c, Ankrd54, Anks6, Anp32b, Ap2m1,
Ap2s1, Ap3d1, Apba3, Apcdd1, Apoe, Araf, Arf3, Arhgap17, Arhgap33, Arhgdia, Arid3b, Arl2, Armc5, Armc9, Arpp21, Arrb2, Arsb, Aspdh, Atat1, Atf5, Atg7, Atg9a, Atn1, Atosb, Atp10b,
Atp13a4, Atp5f1d, Atp6v0c, Atp6v1f, Atp6v1g2, Atxn2, Atxn2l, Atxn7l1, Atxn7l2, Aurkaip1, B3gat3, B3gnt8, B4galnt1, Babam1, Babam2, Bag3, Baiap2, Banp, Bbln, Bcan, Bcl7b, Bcl9l, Bdh1, Bicra, Blcap,
Blvrb, Bmp7, Borcs8, Bpifc, Brd4, Brms1, Bscl2, Bsg, Bsn, Bst2, Btbd2, Btbd6, Btd, Bud13, C1qb, Ca2, Cables2, Cacna1e, Cacna2d4, Cacng7, Cactin, Cadm2, Cadps, Calm3, Camk1,
Camk2n1, Camsap3, Capn1, Capn15, Capns1, Carm1, Ca3, Cbln3, Cc2d1a, Ccdc116, Ccdc124, Ccdc97, Ccm2, Ccnd3, Cd151, Cd40, Cd68, Cd81, Cdc42ep1, Cdhr5, Cdk16, Cdk18, Cdk2ap2, Cdk9, Cdkn1a,
Cdr2, Cebpb, Cenatac, Cenpw, Cenpx, Cfap119, Cfap251, Cfap61, Cfap68, Cfd, Chaf1a, Chchd10, Chchd5, Chga, Chpf, Chrna2, Chrna3, Chrnb2, Ciao2b, Cidea, Cideb, Cidec, Cimip5, Ciz1, Clasrp,
Cldn3, Clk2, Clk3, Cln3, Clpp, Clstn3, Cltb, Clu, Cngb1, Cnnm1, Cnot3, Cntn3, Cops7a, Coro1b, Cox10, Cox5b, Cox6a1, Cpne2, Cptp, Crat, Crebbp, Creg2, Creld1, Crip2, Csk,
Csnk1g2, Cstf1, Ctbp1, Ctnnd2, Ctsa, Ctsb, Ctse, Cuta, Cxxc1, Cygb, Cpn1, CYP2F1, Cyp8b1, Cys1, Dagla, Dand5, Dapk3, Dcakd, Ddx39b, Ddx41, Dexi, Dglucy, Dhrs3, Dmpk, Dmwd,
Dnah8, Dnase1l2, Dot1l, Dpagt1, Dpm2, Dpp10, Drap1, Dscc1, Dtnb, Dtx2, Dus3l, Dusp1, Dusp23, Dvl1, Dvl3, Dxo, Dynlrb1, E2f1, E2f4, E4f1, Ebi3, Edc4, Efnb1, Egln2, Ehmt2,
Eif2b2, Eif3h, Eif3k, Eif4e1b, Eif4ebp1, Elmo3, Elmod3, Emd, Endov, Entpd7, Ephx1, Ephx3, Eps8l2, Ercc2, Ergic1, Ergic3, Esrp2, Esx1, Ethe1, Ewsr1, F2rl2, Faah, Fam117a, Fam131c, Fam193b,
Fam20a, Fam20c, Fam219a, Fam222b, Fam234a, Fam89b, Fam98c, Fastk, Fat3, Fbxl18, Fbxo46, Fdx2, Fgf21, Fgfrl1, Fhip2b, Fibp, Fignl2, Fitm1, Fiz1, Fkbp2, Fkbp4, Fkbp8, Flii, Flot1, Flot2,
Flrt1, Flt3l, Fnbp4, Fndc10, Foxp4, Fpgs, Frat1, Fstl5, Fth1, Fxr2, Fxyd1, Fyb1, Fyco1, Fzr1, G0s2, G6pc3, Gaa, Gabra2, Gabre, Gadl1, Gal3st1, Galk1, Galnt16, Galnt2, Gapdh,
Gas6, Gatad2a, Gatc, Gdap1, Gdf9, Gdi1, Gfod2, Ggact, Galt, Gigyf1, Git1, Git2, Gjb1, Glipr1l2, Glrx, Gmeb2, Gmppa, Gnas, Gnaz, Gnb1, Gnl1, Golm2, Gorasp2, Gpank1, Gpc1,
Gpn2, Gpr12, Gpr137, Gpr37, Gps2, Gpx3, Gpx4, Grb7, Grik3, Grik5, Grin3b, Grina, Grk2, Gsg1l, Gstt1, Gtf2f1, Gtf2ird2, H13, H2aj, H2ax, H2az2, H3c13, H6pd, Haao, Hacd2,
Hadha, Hcn4, Hdac1, Hdgfl2, Hemgn, Hepacam2, Herpud1, Hes7, Hgfac, Hgs, Hirip3, Hk1, Hmga1, Hmga2, Hnf1b, Hpcal4, Hras, Hrc, Hs6st1, Hsbp1, Hsd17b10, Hsf1, Hsp90ab1, Hspa8, Hspb1,
Hyal2, Hyou1, Idh3g, Iffo1, Ift122, Iglon5, Il21r, Inhbc, Ino80e, Insl3, Ints9, Ipo8, Iqsec1, Iqsec3, Isg20, Islr, Itpk1, Kansl1, Kcnip3, Kcnj6, Kcnq2, Kctd13, Khdrbs3, Khsrp, Kif1a,
Kifc2, Klhdc3, Klhdc7b, Kmt2d, L1cam, Lad1, Lamb3, Lamp1, Lamtor1, Larp1, Lca5l, Lcat, Lemd2, Leng8, Lgals1, Lgals4, Lgals9, Lhfpl4, Lhx6, Lims2, Lin37, Lingo4, Llgl1, Lonp1, Lpar2,
Sap25, Lrch4, Lrfn3, Lrfn5, Lrp5, Lrrc47, Lrrc51, Lrwd1, Lsm14b, Lsm2, Lsr, Lyrm1, Mab21l2, Mab21l3, Macrod1, Macroh2a2, Mad1l1, Mamdc4, Man1c1, Man2b2, Map1lc3a, Map1s, Map2k7, Map3k11, Gck, Mapk15,
Mapk7, Mapre3, Masp2, Mast1, Mast2, Matcap1, Maz, Mbd3, Mcidas, Mcoln1, Mcrip2, Mdga1, Mdga2, Mea1, Med12, Med15, Med29, Med9, Mef2d, Mettl22, Mfsd12, Mfsd2b, Mgll, Mgst3, Mical2,
Mier2, Mif, Mif4gd, Minar1, Mlf2, Mlph, Mlst8, Mlxipl, Mmp14, Mobp, Mogat1, Mogs, Mon1a, Mospd3, Mrap, Mrgpre, Mri1, Mroh1, Mrpl12, Mrpl22, Mrpl4, Mrpl42, Mrpl55, Mrps2, Mrtfa,
Msh4, Msra, Msrb1, Msto1, Mtch1, Muc19, Muc2, Muc6, Mxd4, Myg1, Mylk4, Mypop, N4bp1, Naa10, Naa60, Naa80, Nacc1, Nagpa, Naif1, Napepld, Nav2, Naxd, Naxe, Ncam1, Ncln,
Ncor2, Ndp, Ndufa3, Ndufb2, Ndufs7, Nectin1, Nelfa, Nfatc2, Nfic, Nfkbib, Nfyc, Ngf, Nlgn2, Nme6, Nmt1, Noc2l, Noc4l, Nono, Nos1, Nosip, Notch1, Npepl1, Nprl3, Nr1h2, Nr1h3,
Nr1i2, Sf1, Hrg, Nrxn2, Nsfl1c, Nt5dc2, Ntan1, Ntrk1, Ntrk3, Nubp2, Nucb1, Nudt8, Numbl, Nup188, Nup62, Nupr1, Ocel1, Olfm2, Olig1, Opa3, Oprk1, OR12D3, Or5i1, Or8i2, Orai1,
Orai3, Osbpl3, Otub1, Ovol3, Oxa1l, Oxtr, P4ha3, Pabir1, Pabpc1, Pak4, Palm3, Paqr7, Pax6, Pcbp1, Pcbp3, Pcbp4, Pcdh1, Pcdhb15, Pced1a, Pcgf2, Pcp4l1, Pctp, Pde4a, Pde6h, Pdia2,
Pdk2, Pdlim7, Pear1, Peg10, Peli3, Pelo, Pex10, Pex11a, Pex14, Pex39, Pfkl, Pfn1, Pgap6, Pgbd5, Pgls, Phc1, Phc2, Phf1, Phf21a, Phospho1, Phpt1, Pias4, Pidd1, Pigb, Pigq,
Pigt, Pigu, Pik3r2, Pik3r5, Pitpnm1, Pitpnm2, Pkig, Pknox2, Pla2g6, Plbd2, Plcxd1, Pld3, Plekhb1, Plekhh3, Plin4, Plin5, Pllp, Plpp5, Plppr2, Plppr3, Pmepa1, Pmf1, Pmm1, Pnkd, Pnldc1,
Pnma1, Pnma8c, Pnpla1, Pnpla6, Podn, Pold2, Polm, Polr2e, Polr2i, Polr3gl, Polr3h, Polrmt, Pomt1, Ppan, Ppp1r13l, Ppp1r16a, Ppp1r3f, Ppp5c, Pqbp1, Prdm8, Proser1, Prr13, Prr5, Prrg2, Prss53,
Ptger1, Ptms, Ptov1, Ptp4a3, Ptprcap, Pttg1ip, Pxmp4, Pycr1, Qtrt1, Rab11b, Rab11fip4, Rab3a, Rab3c, Rab4a, Rab5c, Rab9b, Rabep2, Rad51b, Ranbp3, Rapgefl1, Rara, Rasgrf1, Rbck1, Rbm10, Rbm38,
Rbpjl, Rbpms, Reep4, Reep6, Rfng, Rfx2, Rhbdf1, Rhbdf2, RHCE, Rhog, Rimbp2, Rin3, Rmc1, Rnd2, Rnf126, Rnf187, Rnf19b, Rnf220, Rnf31, Rnpepl1, Romo1, Rp9, Rpl18a, Rpl28, Rps2,
Rps27a, Rps28, Rps6ka1, Rpusd1, Rtbdn, Rtl1, Rtn4rl1, Rufy1, Rufy4, Runx3, Rusc1, Ruvbl2, S100a1, Sac3d1, Sack1c, Samd1, Samd4b, Sars1, Scaf1, Scamp4, Scn1b, Sco2, Scrib, Scyl1, Sdhaf1,
Sec22c, Sec31a, Selenow, Sema4g, Sema5b, Septin3, Serinc2, Serpina6, Serpinf1, Sertm1, Setd1a, Sf3a1, Sap130, Sfr1, Sfswap, Sgf29, Sgsm3, Sgta, Sh2b1, Sh2b2, Sh3bgrl3, Sh3bp1, Sh3rf3, Sharpin, Shfl,
Shisa5, Shq1, Siah2, Sigmar1, Sirt6, Six5, Slc12a7, Slc16a13, Slc17a9, Slc25a1, Slc25a10, Slc25a42, Slc26a11, Slc26a3, Slc27a1, Slc30a3, Slc35a4, Slc35c1, Slc35f3, Slc38a12, Slc38a7, Slc39a13, Slc39a5, Slc39a7, Slc45a1,
Slc45a3, Slc46a1, Slc48a1, Slc4a1, Slc52a2, Slc61a1, Slc66a1, Slc6a17, Slc6a9, Slc7a3, Slc9b2, Slco5a1, Slitrk3, SLX1A, Smagp, Smarca4, Smarcc2, Smarcd1, Smcp, Smg9, Smim1, Smim24, Smim41, Smyd3, Snapc2,
Snca, Snrnp70, Snrpa, Snrpc, Snrpf, Snx3, Sox12, Sox13, Sp7, Spag4, Spata19, Spata2l, Specc1, Spem3, Sphk2, Spindoc, Spon2, Sppl2b, Spryd3, Spta1, Srcap, Srcin1, Srf, Srm, Srprb,
Ssbp3, Sstr1, Stard10, Stard3, Stat5a, Stk16, Stmp1, Stoml3, Strada, Stx1b, Stxbp2, Sugp1, Sugp2, Supt5, Supt6, Syngr2, Synpo2l, Syp, Syt3, Syvn1, Taf10, Taf8, Tas1r3, Tbc1d10b, Tbc1d13,
Tbc1d25, Tbc1d7, Tbkbp1, Tbl3, Tbx4, Tbx6, Tcf3, Tcf7l1, Tcf7l2, Tchp, Tdrp, Tecr, Tenm1, Tepsin, Tesk1, Tex264, Tfeb, Tfg, Tgfbr3l, Thap7, Thop1, Thpo, Thra, Thy1, Ticam1,
Timm17b, Tjp3, Tkfc, Tkt, Tlcd5, Tle2, Tle5, Tll1, Tm2d3, Tmem11, Tmem115, Tmem116, Tmem134, Tmem150a, Tmem151b, Tmem175, Tmem176a, Tmem176b, Tmem178b, Tmem184b, Tmem214, Tmem238, Tmem248, Tmem250, Tmem259,
Tmem39b, Tmem63b, Tmem94, Tmem98, Tmie, Tnfaip8l1, Tnfrsf11a, Tnfrsf18, Tnr, Tor2a, Tpm2, Tpp1, Tpra1, Traf4, Traf7, Trappc14, Trappc5, Trerf1, Trex1, Trhr, Trim10, Trim3, Trim41, Trim58, Trim65,
Trim8, Triobp, Trip6, Trmt112, Trpc7, Tsg101, Tsku, Tspan14, Tspo2, Tssc4, Ttll11, Ttr, Tubb2a, Tubg1, Tufm, Tusc2, Txnl4b, Tysnd1, U2af1l4, U2af2, Ubald1, Ubap2l, Ube2e2, Ube2m, Ube2o,
Ube2s, Ube2v1, Ubtd1, Uckl1, Ucp2, Ulk3, Unc119, Unc79, Upf1, Uqcr11, Usf2, Usp10, Usp27x, Usp49, Usp50, Vamp2, Vangl2, Vegfb, Vkorc1, Vldlr, Vma22, Vnn1, Vps18, Vps25, Vps33b,
Vps37c, Vps72, Vwce, Wasf1, Wasf3, Wdr18, Wdr54, Wdtc1, Wfikkn1, Wfs1, Wwox, Xab2, Xpo6, Xrcc3, Xylb, Ybx1, Ypel3, Ypel4, Ywhae, Ywhah, Zbtb12, Zbtb17, Zbtb22, Zbtb42, Zbtb7b,
Zc3h10, Zc3h3, Zdhhc12, Zdhhc18, Zdhhc8, Zfand2b, Zfand3, Zfhx3, Zfp142, Zfp219, Zfp316, Zfp335, Zfp341, Zfp366, Zfp37, Zfp385a, Zfp423, Zfp46, Zfp511, Zfp513, Zfp523, Zfp524, Zfp574, Zfp579, Zfp628,
Zfp653, Zfp668, Zfp689, Zfp691, Zfp768, Zfp865, Zfp90, Zfpl1, Zfpm1, Zmat5, Zmiz2, ZNF358, ZNF384, ZNF408, ZNF444, ZNF777, Znhit1, Znhit2, Znrd2, Zscan2, Zswim4, Zswim8, Zyx
